CPC007 HA1E 6H-ncgc00188535-01-10.0
Homo sapiens, Enrichr library LINCS L1000 Chem Pert

Set type: genes differentially expressed after treatment with a drug or compound
Resource: https://clue.io/

Up-regulated or higher (115):
CDK13, MELK, HUS1, RAD50, COCH, ADH5, CCR9, PATJ, ABCD3, APEH, NPTN, LAP3, ZNF91, PAX4, CEP104, FLJ42627, TAF6, GPR22, NPAS2, AFF1, ABHD6, CCDC59, PPP1R12B, ARHGAP33, TBC1D1,
MAGI1, ZNF821, REEP5, HADHA, HDAC6, MYDGF, REG1CP, RNH1, BTF3P11, CEP76, ZNRF4, EN1, UTP14A, ATP5F1D, ERG, PTMA, HSPH1, ARL2BP, ADCYAP1, EDA, OGT, CPD, PRCP, PLCE1, FN1,
POU3F2, HSPG2, ZNF83, CACNG5, SMYD3, KIF18B, CD44, IGHM, ITM2B, ZNF862, ZNF84, RENBP, DPM2, IFNGR1, DICER1, ARHGAP19, ADAMTS7, ERC2-IT1, IBTK, ZRSR2, PTPN21, HNRNPD, POU5F1P4, AURKA, CTNND1,
AP2B1, PIH1D1, WFDC8, FOXC2, DTNB, ZNHIT2, ITPK1, PPP1R13L, EGFR, CFH, PTPRF, LDLRAP1, GTF2E2, ZWINT, HCG4B, IER3IP1, C11orf71, HEMK1, ARHGAP35, WASHC3, CALCRL, HUNK, CYP2A7P1, CLCN7, IL16,
CCND2, ZNF783, CALU, TAF1A, ANKEF1, DPYSL3, ZP2, KCND3, DYSF, CCDC22, ALDH3A1, ELF5, CA4, KCNQ2, TMEM97

Down-regulated or lower (100):
- ABLIM1 (actin binding LIM protein 1)
- ACAT1 (acetyl-CoA acetyltransferase 1)
- ACVR1B (activin A receptor type 1B)
- ADCY2 (adenylate cyclase 2)
- ADM (adrenomedullin)
- AFM (afamin)
- ALPL (alkaline phosphatase, biomineralization associated)
- APC (APC regulator of Wnt signaling pathway)
- APOC4 (apolipoprotein C4)
- ARHGAP33 (Rho GTPase activating protein 33)
- ASAP3 (ArfGAP with SH3 domain, ankyrin repeat and PH domain 3)
- ASGR2 (asialoglycoprotein receptor 2)
- ASIP (agouti signaling protein)
- BABAM2 (BRISC and BRCA1 A complex member 2)
- BBIP1 (BBSome interacting protein 1)
- BBLN (bublin coiled coil protein)
- BICD2 (BICD cargo adaptor 2)
- BIRC2 (baculoviral IAP repeat containing 2)
- BRCA2 (BRCA2 DNA repair associated)
- CALM1 (calmodulin 1)
- CAPN1 (calpain 1)
- CAPN3 (calpain 3)
- CARD10 (caspase recruitment domain family member 10)
- CAST (calpastatin)
- CDC14B (cell division cycle 14B)
- CDK10 (cyclin dependent kinase 10)
- CHN2 (chimerin 2)
- CISD1 (CDGSH iron sulfur domain 1)
- CLDN11 (claudin 11)
- CLPP (caseinolytic mitochondrial matrix peptidase proteolytic subunit)
- COIL (coilin)
- COLGALT2 (collagen beta(1-O)galactosyltransferase 2)
- COPS8 (COP9 signalosome subunit 8)
- CPNE6 (copine 6)
- CPS1 (carbamoyl-phosphate synthase 1)
- CRNN (cornulin)
- CSAD (cysteine sulfinic acid decarboxylase)
- CSF1 (colony stimulating factor 1)
- CSTF1 (cleavage stimulation factor subunit 1)
- CTR9 (CTR9 component of Paf1/RNA polymerase II complex)
- CUL4A (cullin 4A)
- CUL4B (cullin 4B)
- CYB5R4 (cytochrome b5 reductase 4)
- CYP2A7 (cytochrome P450 family 2 subfamily A member 7)
- DAAM2 (dishevelled associated activator of morphogenesis 2)
- DBP (D-box binding PAR bZIP transcription factor)
- DBR1 (debranching RNA lariats 1)
- DDR1 (discoidin domain receptor tyrosine kinase 1)
- DENR (density regulated re-initiation and release factor)
- DLK2 (delta like non-canonical Notch ligand 2)
- DRP2 (dystrophin related protein 2)
- EGFR (epidermal growth factor receptor)
- EIF3M (eukaryotic translation initiation factor 3 subunit M)
- ELP5 (elongator acetyltransferase complex subunit 5)
- ESYT1 (extended synaptotagmin 1)
- ETAA1 (ETAA1 activator of ATR kinase)
- FAM114A2 (family with sequence similarity 114 member A2)
- FBRS (fibrosin)
- FCAR (Fc alpha receptor)
- FCN1 (ficolin 1)
- FDFT1 (farnesyl-diphosphate farnesyltransferase 1)
- FOS (Fos proto-oncogene, AP-1 transcription factor subunit)
- GAPDH (glyceraldehyde-3-phosphate dehydrogenase)
- GFOD1 (Gfo/Idh/MocA-like oxidoreductase domain containing 1)
- GNA11 (G protein subunit alpha 11)
- GNPAT (glyceronephosphate O-acyltransferase)
- GNPTAB (N-acetylglucosamine-1-phosphate transferase subunits alpha and beta)
- GPER1 (G protein-coupled estrogen receptor 1)
- GPLD1 (glycosylphosphatidylinositol specific phospholipase D1)
- GPR18 (G protein-coupled receptor 18)
- GYPA (glycophorin A (MNS blood group))
- H2BC8 (H2B clustered histone 8)
- HBB (hemoglobin subunit beta)
- HCN2 (hyperpolarization activated cyclic nucleotide gated potassium and sodium channel 2)
- HECTD3 (HECT domain E3 ubiquitin protein ligase 3)
- HOOK1 (hook microtubule tethering protein 1)
- IARS2 (isoleucyl-tRNA synthetase 2, mitochondrial)
- INTS15 (integrator complex subunit 15)
- LBR (lamin B receptor)
- LINC01558 (long intergenic non-protein coding RNA 1558)
- LSR (lipolysis stimulated lipoprotein receptor)
- MEF2C (myocyte enhancer factor 2C)
- NGRN (neugrin, neurite outgrowth associated)
- NISCH (nischarin)
- NTRK2 (neurotrophic receptor tyrosine kinase 2)
- POP4 (POP4 ribonuclease P/MRP subunit)
- RAB5IF (RAB5 interacting factor)
- RECK (reversion inducing cysteine rich protein with kazal motifs)
- SATB1 (SATB homeobox 1)
- SKIC8 (SKI8 subunit of superkiller complex)
- SLC35F6 (solute carrier family 35 member F6)
- SYNGR3 (synaptogyrin 3)
- SYT11 (synaptotagmin 11)
- TBP (TATA-box binding protein)
- TIMELESS (timeless circadian regulator)
- TRIM2 (tripartite motif containing 2)
- USP1 (ubiquitin specific peptidase 1)
- VCAN (versican)
- WASF3 (WASP family member 3)
- ZDHHC6 (zDHHC palmitoyltransferase 6)
